# Cell-essential genes in COR-L23

Organism: Homo sapiens
Source: BioGRID ORCS
Library: Human CRISPR Library v.1.1 (CRISPRn, knockout, Cas9)
Format: Pool, negative selection
Genes scored: 17995
Analysis: BAGEL
Hit criterion: Score.1 (Bayes Factor) > 0.0
Study: Behan FM (2019), PMID 30971826

Genes with a Scaled Bayesian Factor (BF) greater than 0 were identified as fitness genes (hits) for this cell line in this CRISPR screen. The modified BAGEL analysis computed gene-level BFs by the sgRNAs by averaging them instead of summing them. A 5% FDR threshold was used.

Hits (1521):
BCL2L2-PABPN1, RPL38, RPS28, SSU72, NEDD8, SEC61A1, LONP1, EIF3B, HNRNPL, YARS1, SMU1, POLR2D, CDK7, CCT6A, EEF1A1, WDR43, ANAPC10, SCD, PSMD11, DDX39B, RPL13, RPL26, QARS1, LSM7, MAT2A,
PUF60, PCBP1, CCNK, YRDC, XAB2, WEE1, VCP, USP39, USP17L5, UBTF, UBL5, UBA52, POLR1F, TUBB, TTC27, TOP2A, SRSF3, SPC25, SPC24, SNRPG, SNRPF, SNRPE, SNRPD3, SNRPA1, SEM1,
SF3B5, SF3B6, SBDS, SARS1, RSL24D1, RRN3, RPS8, RPS7, RPS5, RPS4X, RPS3, RPS23, RPS19, RPS15A, RPS15, RPS12, RPL8, RPL5, RPL34, RPL31, RPL23, RPL19, RPL17, RPL15, RPL11,
RPA3, RGPD6, RCC1, RBX1, RBBP4, RAN, RACGAP1, PSMC3, PSMB6, PSMB4, PSMB3, PSMA6, PSMA3, PSMA2, PRPF8, PRPF38A, PRPF19, PPWD1, PPIA, POLR3B, POLR2K, POLR2B, POLR2A, PLK1, PHF5A,
PHB2, PHB1, PCNA, PAFAH1B1, NUTF2, NUBP1, NSF, NPIPA5, SNU13, NCBP2, NCBP1, NARS1, MED6, MAK16, MAD2L1, LSM3, LSM2, KRAS, KIF23, KIF11, IPO11, IMP3, H2BC7, GYPE, GTPBP4,
GPN2, FARSB, FAM86B1, ERH, EIF4E, EIF1AX, EEF2, DTL, DHDDS, DBR1, COPB2, CDK1, CDC27, BIRC5, BANF1, AURKB, ATP6V0D1, ATP6V0C, ARL2, ALYREF, ABCE1, IARS1, RBM14, RBM39, UBE2I,
RPS20, CENPA, RPF2, UXT, ACTL6A, SNRNP27, RPS16, RPL18A, SNRPD1, ARIH1, POLR3A, RACK1, NUDT21, CENPC, SRP54, MED14, RPS11, LSM5, CCT8, KAT8, POLR2F, RPL27A, HNRNPK, NOP16, PNO1,
CPSF3, RPL3, CRNKL1, PSMB2, CENPN, RUVBL2, CSE1L, XRCC6, RPL36, NPLOC4, HARS1, ORC6, NOP58, GGPS1, TARDBP, SOD1, RRM1, RAD51, TRMT112, DARS1, CKAP5, YJU2, RPL13A, RPL37A, PGAM1,
FBXO5, ESPL1, RPL30, NUP85, SPDL1, RPS27A, RPL21, FAU, MPHOSPH10, AQR, WDR75, POLD1, VPS28, PRMT1, PKMYT1, EIF5A, EIF3A, PSMG4, H2BC15, DAD1, RPL7, MED20, LYRM4, EIF4A3, CENPW,
ALG2, VPS25, DYNLRB1, HMGCS1, TCP1, NSL1, MFAP1, SF1, NAPA, GPN1, CPSF2, NAA15, SAP30BP, MED4, PSMD6, LUC7L3, WDR33, SNW1, POLR2G, RPP38, SART3, CENPM, RPS21, GINS1, UTP6,
HINFP, SNRPD2, LIN52, DDB1, SRSF2, PSMD3, PPP4C, MED31, NAT10, ACTR10, PCID2, CLP1, SUPT6H, TSLIG1, SF3B3, TUBA1B, EMC7, SMC4, CTDP1, INTS2, THOC2, UTP20, TRAPPC3, DTYMK, CARS1,
U2AF1, BUB3, KRTAP5-10, NAA50, CLTC, KIN, RPL24, NAPG, RTF2, MYH9, GUK1, CIAO3, DDX47, GSPT1, PRC1, CHMP2A, H2BC3, RPL36A, COPS5, NIP7, CNOT3, DDX49, SF3B4, RPL10A, SNRNP200,
CDC16, PMF1, GNL3, PRPF31, MED11, PSMB5, RMP64, POLR1B, RPA2, SNRNP25, RPSA, KARS1, CCT3, ISCU, WDR77, ALG1, LTO1, CDC23, MARS1, ALDOA, POLR1A, UPF2, NIFK, ATP6V1A, POLR3H,
CCT4, SRSF1, POLR2H, SRP19, MDN1, CDC7, INTS9, SS18L2, SDE2, EIF3D, DYNC1I2, ZBTB35, GARS1, CCND1, PSMD12, MCM6, RPS18, MCM2, NUP133, PCYT1A, TPX2, EIF2S3, ANAPC1, ATP6V1C1, ATXN10,
PCBP2, SACM1L, TBCD, PSMA5, PPAN, CDK9, SUPT16H, TONSL, RPS6, RPS13, NAA38, PRIM1, INTS11, INTS4, RANGAP1, CHEK1, ALG11, DIMT1, EIF3F, PDCD11, UROD, GTF2B, GOSR2, GTF2A2, PPIL2,
EIF3I, DHFR, PSMD1, WDHD1, COPA, SLC35B1, RPAP1, PSMA7, KPNB1, RBMX, NUF2, EIF2B3, RPL32, RPL14, PSMB7, DHX9, TRNT1, VARS1, TAF1B, PYROXD1, ECD, RRS1, VMA22, LETM1, NAA20,
BYSL, SEC61G, LSM4, TOMM22, CDC73, SNAP23, KIF18A, DNM2, UBE2M, DDX54, MCM5, RPL23A, POLR2C, PRELID3B, RPLP2, DDX18, SNUPN, SSRP1, EIF2B2, RPL4, TIMM23, TSR2, GTF2H2, GMPPB, ELOB,
ANAPC4, ENY2, PSMA1, RRP12, RPLP0, RAD17, NUP93, ELOC, TUT1, TUBG1, PRPF38B, NMD3, DHX37, TUBGCP4, EIF2B4, GEMIN4, RUVBL1, BCCIP, URI1, RPL18, RPL35, NSA2, EIF1, PAK1IP1, CENPK,
OGT, CDC5L, SAMM50, CDC42, RPA1, RPL28, RFC5, RPL22, DDX20, DUT, EFTUD2, RPL12, RCL1, SEC13, MED28, HNRNPC, XRCC5, EPRS1, EIF2B5, MCM3AP, COPE, ARMC7, SRSF7, TIMELESS, SNAPC3,
DNAJC11, POP5, GINS4, CCT2, PDCD7, DDX59, RSL1D1, RPS9, CHMP6, RRM2, POM121C, NOL6, ATP6V1E1, HAUS1, PPP1CB, PAM16, TICRR, RIOK1, PMF1-BGLAP, ATP6V1B2, ALG1L1P, DDX10, CLNS1A, RPL6, MTBP,
SNF8, RHOQ, CSNK2B, CDC123, CEBPZ, RABGGTB, PSMD14, RHEB, RASA4, CTAGE9, ERCC3, PRPF4, NUP35, POP1, SF3A3, PSMC6, WARS1, PWP2, PPA1, CMPK1, DDX21, H2BC9, HAUS4, ABT1, BUD23,
CDT1, POLR1C, TIMM9, RBM22, POLR2E, GINS2, RNF20, TXNL4A, RNGTT, PRELID1, TOP1, LAS1L, TXN, TFRC, PES1, PPP1R7, HJURP, DNAAF10, CFLAR, UTP15, TBCB, STRAP, DDX56, H2BC4, KANSL2,
TOPBP1, IMP4, UTP25, UPF1, RPS14, PGGT1B, GGTLC2, RIOK2, RAD21, DBF4, GTF3C4, WDR7, RBM25, MRPL48, RPS2, POLR2L, CIAO2B, U2AF2, RBBP5, GTF2H2C, SLC9B1, PWP1, TOP3A, UBA1, POLR1E,
RPL7A, MED18, TRAPPC1, EFL1, IGBP1, HEATR1, DSN1, AARS1, RFC4, CTCF, TRAPPC11, BRF2, DCTN4, CINP, LCE2A, RFC2, NVL, ATP6V1F, SON, THOC1, SNAPC4, PSMD2, CENPI, FARSA, ZNG1C,
TSG101, ALG14, SPCS3, CLASRP, PFDN2, CCT7, SKP1, ABCB7, LARS1, RAC1, RAE1, EIF1AD, MRPS18C, PPP1R11, POLR2I, TBL3, ZRSR2, POLD3, NOC4L, RTEL1, RPF1, NUP160, NOL10, NDUFB3, BCL2L1,
GTF2E1, ETFRF1, METTL16, THOC3, H3C14, CRCP, CHAF1B, DYNC1H1, USP36, ZBTB11, H3C15, SF3A1, RPS29, NOC2L, ZNG1A, WDR82, DKC1, NOP56, CWC22, COPB1, POLE2, RRAGC, RPS24, NRBP1, TBCE,
DNAJA3, RRP1, BMS1, ERCC6-PGBD3, RNMT, SDAD1, MAX, NRF1, EAPP, RPL27, TNPO3, HAUS3, ISY1, GBF1, FCF1, DONSON, NFS1, HAUS8, SF3B2, CDC20, SDHC, RPP14, HSCB, ACTR6, TIMM13,
RPL7L1, SMC6, CCNB1, SPOUT1, VRK1, MED22, SNRNP35, BUD31, CIAO1, TINF2, CSTF3, RRP9, RPP30, NHLRC2, NOL12, RAD1, PSMD4, CDK11A, ADSS2, PRMT5, ISCA1, PHAX, ATR, CENPE, SNRNP70,
SFPQ, ZNF207, DCTN5, SUPT5H, H2AC17, ZNHIT2, HAUS6, PPP2R1A, POLA2, FDX2, EIF6, CDC37, COPS8, SLU7, ATP6V1H, RTCB, EIF2S2, TUBA1C, COPZ1, KNL1, NOP10, TFIP11, DCTN3, METTL14, RNF103-CHMP3,
RNPC3, POTEM, POLR3F, H2BC13, ELP3, NHP2, EXOSC2, TRAPPC5, ATL2, YAE1, ATP1A1, SUZ12, LYRM7, BCAS2, TTK, EXOSC3, PDRG1, PSMA4, DMAP1, GMPS, ZPR1, RNF113A, RPLP1, KRTAP5-6, SRBD1,
BCAP31, SNAPC2, AP2S1, RIC1, HCFC1, XPO1, SNRPB2, SMC1A, PFDN6, SRCAP, CDIPT, UTP4, PSMG3, SAP18, AK6, SMC2, GTF3C5, CDCA8, RGP1, WDR12, WDR70, LTV1, HSFY1, PLRG1, ATP2B4,
SF3A2, POLA1, PGAM4, AATF, TERF1, TBCA, DDX3X, PGD, ATP5F1A, IDH3A, ILF3, LIN9, INTS3, YBX1, TARS1, BNIP1, SMARCE1, LCE1F, CHCHD4, MTREX, CENPL, MYBBP1A, VDAC1, NUCLEOLIN, PSMB1,
USPL1, TSR1, ACO2, SYS1, SYF2, HAUS5, POP7, TBC1D3F, SETD1A, PSMC1, EXOSC6, RBM17, ILF2, DDX23, YKT6, PISD, SAE1, H3C13, MYL12A, IARS2, PLK4, POLE, GNL2, ZCCHC9, ORC3,
ATP6AP1, FBXO42, ATP6V1G1, ANKLE2, TFAM, DHX15, RPP21, TTC1, MED10, ATP2A2, NEDD1, TAF1C, EXOSC9, DHX16, CFAP298, SGO1, MRPL45, KRTAP4-2, AKR1B15, POMP, 729574, OGDH, NDC1, ANAPC2, RPL35A,
ARPC2, LSM6, PRPF40A, THOC5, KRTAP5-11, CCNC, POP4, SF3B1, ZWINT, PRPF18, RABGGTA, USP37, WDR18, SCGB1C1, CTPS1, TUBGCP6, TIPIN, RFT1, HNRNPM, ELL, SMARCB1, EIF5AL1, HAUS7, NDUFAB1, KRR1,
MUC20, VCY, DUSP4, RBBP6, TRPM7, DPH3, ATP5PB, RAB6A, CCNH, PRPF6, PKM, POLR3K, PSMD13, EXOSC7, WDR3, SLBP, DDX6, NOL8, DNMT1, UBB, RFC3, CAB39, NLE1, TMA16, SSX4,
TIPARP, BOP1, MRPL10, BRIX1, DHX8, TPT1, MEPCE, SNRPB, OSGEP, COPS2, FDXR, NPAT, FBXW11, UFD1, CCNA2, EIF3C, MED30, H2BC11, SNAPC1, NCAPG, CAPZB, SYMPK, GOLGA6A, MED29, DHPS,
SUPT4H1, MIS12, MRPS21, MAD2L2, ISG20L2, INCENP, RBM8A, FAM32A, ATP6AP2, TANGO6, POLD2, EXOC2, LCE1A, MCM4, EIF4H, SLC16A1, ANAPC5, PHGR1, WDR36, SCFD1, BOLA3, EIF4A1, ATP5MG, MED27, SENP6,
ELP4, TPR, CUL3, MED7, TAF1D, MRTO4, CPSF1, TRAPPC2, NMT1, TUBGCP3, RRP7A, CFAP20, PALS2, NAA10, BRF1, GPS1, NUP155, NDC80, AHCTF1, NRDE2, PPP1R12A, GRPEL1, UTP23, TP53RK, COPS4,
STXBP3, EIF5, ACTR2, GTF3A, ABCF1, TEAD4, NUP43, INTS7, U2SURP, RINT1, PREB, UBE2V1, RPAP2, GFPT1, TAF1A, TPRKB, SMG1, EIF5B, CDK8, ZNF730, PARL, POLR1H, XRN2, DNAI7, TAF7,
IQCB1, WDR5, STX4, TAF10, PA2G4, CDC45, MIPOL1, KANSL3, LCE2C, RPP40, CCNL1, UBE2L3, MED24, PPIAL4G, SDHB, TOMM40, TRMT5, LSG1, DDOST, INTS8, ORC4, GEMIN7, MTRF1L, DNAJC17, PTPA,
CHERP, MRPL34, CERS5, CKS2, MPHOSPH8, GTF2F1, CCDC38, ACTR1A, MBTPS2, GTF2E2, SPRTN, PELP1, KRTAP9-4, EIF3CL, ARPP19, THOC7, KRTAP4-11, ING3, POLR3C, MED9, NUP214, DAP3, CPSF6, AKIRIN2, FNTA,
GEMIN8, TRIP13, VIRMA, MBTPS1, CENPH, DNLZ, TUBB8, TSLIG3B, IPO13, NDOR1, BRMS1L, OIP5, DDX52, ARGLU1, GINS3, DCTN2, NACA, GEMIN6, ELP5, RPS10, GRWD1, CNOT1, SLC25A3, PSMD7, COPG1,
PMPCB, BUB1, MT1E, PSMC4, GABPA, WTAP, NUS1, TACC3, GLRX5, NCAPG2, ELP1, PAF1, TCOF1, MRPS10, CSTF1, NANP, YEATS4, NOP14, GTF2A1, MMS22L, PDSS1, RBSN, FOSL1, TRRAP, ORC1,
TIPRL, AMD1, CHMP4B, ARPC4, ELAC2, CDC26, SDHD, C12orf75, TUBGCP5, OSBP, TRAPPC8, RPS25, ARFRP1, LLPH, PPIB, GTF2F2, WBP11, ACIN1, NUBP2, DYNLL1, UBA2, ARL1, MASTL, CCT5, POTEI,
RARS1, KRTAP21-1, ADGRG4, KRT8, POLR1D, PIK3R4, ASPM, DGCR8, SHCBP1, DEFB114, H2AC16, TEX10, ATP5PO, ZNF790, RPAP3, KRTAP4-8, H2AC6, KNTC1, NKAIN2, PPP2R3C, BTF3, MAPK1, SKA1, RNASEK, HMGA1,
FSAF1, DDX51, XRN1, VPS35, IFITM3, RPL29, BAG4, PMPCA, CALM2, COX17, MCM3, POC1B-GALNT4, MTOR, HNRNPU, LAGE3, HIGD1A, RBBP7, SPRR2G, INTS12, BCAP29, MCM7, IMPDH2, RGPD4, TFDP1, CD3D,
PPP4R2, COASY, LSM10, LGALS9, NOB1, PRAMEF6, NUP107, CNGA1, GTF3C1, LCE2D, TAF12, HEPN1, LCMT1, PRPF3, PIN4, GTF2H1, MT1B, NDUFB10, KRTAP9-2, H2BC18, DENR, BET1, NOM1, GNB1L, VPS26A,
THAP5, POLRMT, BRMS1, AAMP, RAMAC, ERCC2, NSMCE3, DNTTIP2, DYM, CHAF1A, DHX36, SMC5, SRSF10, H2BC5, FEN1, EXOC3, PCF11, SRRT, ANAPC11, MAGOH, GID8, VCX2, NELFB, ZCRB1, NDFIP2,
TBL1XR1, VMP1, LAMB4, CTNNBL1, PSMD8, MCM10, EXOSC4, RPE, LUC7L2, NPM1, RBL1, AFG2A, TTI2, SCAP, PTMA, AIRIM, RAD9A, RBBP8, MZT1, URM1, ENO1, NOL9, CLSPN, SBNO1, RTRAF,
APOBEC4, AASDHPPT, HSP90B1, ZNF587, PITRM1, ORC5, H2AC14, SMARCA5, TAF1L, SNRNP40, BANP, VPS16, GPR34, HSPA9, SMG7, ARL5B, YARS2, DROSHA, FIP1L1, MRPL44, CMC1, ATP6V0B, CACTIN, DDX27, EWSR1,
RBM42, HSP90AA1, UAP1, CDC6, ALG13, RAB7A, MAEA, FTSJ3, EFR3A, THAP1, URB2, DCTN6, UBE2NL, CNOT7, INS, GEMIN5, GPN3, MYC, BBS5, OTOP1, LRATD2, KRT81, PSMG1, CRKL, ODF1,
MCPH1, EIF3G, ZC3H8, STAMBP, NKAPD1, NUDT4, ARHGAP29, KLRF2, KIF4A, LSM11, COP1, RWDD4, WDR55, NFYC, DOHH, ATM, EIF3E, GLRX, RBMXL1, SPDYE1, NAA35, STX18, DNAJC8, EIF1AY, UBE2H,
POU5F1, CHMP3, HSPE1, FAM120A2P, LCE1E, ANXA8L1, ME1, BLZF1, POTEE, VEZF1, INTS5, PDIK1L, PARS2, VTI1B, AFG3L2, BMP5, TELO2, COG1, VHL, ANAPC15, TUFM, ESS2, TRA2B, EXOSC8, OTUD4,
KRT83, FKBPL, PRB1, RPN1, H2BC8, FBL, ZNF148, PPP1R8, VPS53, ARMC1, GPHRB, GTF3C2, SLMAP, SUMO1, TMEM258, SRP9, JMJD6, NOC3L, FH, DUXA, MRPL43, KTI12, CNTNAP3B, MED12, NOL7,
EEF1B2, TAF6, MIS18A, TRAIP, SPCS2, ARHGAP11A, NASP, MYBL2, BEX4, ZC3H18, SRP14, RGS13, ATP5MGL, PSG2, CSTA, POLR2M, TMSB15A, RPN2, BACC1, RNF168, DHFR2, SOX9, CYCS, ACBD7, ALAD,
VMA12, NOLC1, MMS19, OCIAD1, GSK3B, GTF3C3, RPAIN, RASSF8, METTL18, GPI, MED17, ASCC1, RPRD1B, H2AC19, RRAGA, UPK3BL1, UROS, ZMAT2, ANKRD65, ZNF626, LARP4, UTP18, EMC1, EXOSC5, NDUFB1,
PPIL1, CDK4, PARP11, NUP62, INTS1, KRTAP4-7, NUP58, LAMTOR2, ZNF559, CERS3, NDUFA9, CRCT1, PIK3CA, EMC3, DCUN1D1, FAM204A, MRPL35, MCRS1, DPPA3, IGF1R, ATP5F1D, TRMT10A, PABPC1, CMC4, NSMCE4A,
CMC2, FAR2, MTRR, LAMTOR3, IDI1, PLEKHF2, RBM33, CTC1, SRPRA, EIF2S1, TIMMDC1, AFG2B, NUP42, MZF1, RBM7, BRD8, BRPF1, SIGLEC11, OXA1L, VPS29, KRTAP5-8, UBA3, FOXM1, BIRC2, ACAD9,
CPSF4, MAP2K4, TIMM10, PDPK1, H2BC6, PPP1R2, REP15, ANKRD49, PPP3R1, CNOT9, SEC11C, MRPS27, MAU2, PAPOLA, NDUFA11, METAP1, DNAJC30, HGS, HDAC3, MIS18BP1, NPHP3, NHERF4, OMG, SUGT1, CBFB,
CYTH1, MCTS1, YTHDF2, EXOC5, SRRM1, PLA2G4B, YPEL5, URB1, SKA2, MARS2, FDPS, WNK1, MTCH2, ADAT3, CTU1, MRPL17, ZNF814, MRPL57, MRPL28, H2AJ, FAIM

Cells: COR-L23 (Large Cell Lung Cancer Cell Line)
Setup: Timecourse, 14 Days
Phenotype: cell proliferation
